GPR174 knockdown 96h HA1E
Homo sapiens, Enrichr library L1000 Kinase and GPCR Perturbations

Set type: genes differentially expressed after knockdown, knockout, mutation or overexpression of the named gene
Resource: https://clue.io/

Up-regulated or higher (300):
AAK1 AASDHPPT ADAM15 ADAP1 AGPAT2 ALDOC AMPD3 ANKMY1 ANKRD6 APOA1 ARFIP1 ARHGAP22 ARHGEF12 ASF1A ASH1L ASMTL-AS1 ATP2B3 ATP5F1D ATP5PF ATP6V1F BAG3 BAIAP2 BBC3 BCL2L10 C11orf16
C2CD3 CA5BP1 CACNA2D1 CALHM2 CANX CARF CASP4 CBX8 CCNE2 CD300A CD68 CDH3 CDH4 CDK5RAP2 CEBPB CEBPD CEP290 CEP76 CFAP46 CFL1 CHAF1B CHRND CHST8 CLN6 CLPTM1
COL4A4 CORO7 CPLANE1 CRHR2 CRYBB3 CTSZ DCHS2 DCXR DDA1 DDIT3 DDX31 DGKQ DHCR7 DHX58 DIS3 DKKL1 DLAT DLGAP4 DNAH3 DOCK5 DOCK6 DPP3 DRD2 EDEM3 EEF1AKMT2
ELAVL2 ELL EMX1 ENGASE ERBB3 ESR2 ESRRA ETNPPL EXOSC5 FADS3 FAM76A FBXO2 FEZ2 FLJ20712 FNDC3A FOXI1 FOXJ1 FOXL1 FRMD4A FSCN2 FUT2 GAR1 GCGR GCM1 GEMIN7
GGA2 GIPR GNB5 GOSR1 GPATCH2 GPR68 GPS1 GPSM3 GSK3B H3-4 HAS1 HCG4 HES2 HIC1 HPS6 HTR5A IFI30 IL1R2 IL21R INSL6 IRX5 ITGA9 ITIH3 JAG2 JMJD6
KAZALD1 KIAA0930 KIF3B KIF5B KIR2DL2 KLHL25 KRT19P2 LBP LCAT LCN2 LETMD1 LFNG LIPA LMAN1 LMAN2 LOC100130741 LOC100134713 LYPD3 LYST MAB21L1 MAGEF1 MAP3K20 MAPK3 MBNL2 MBP
MCL1 MED27 MIA2 MLLT10 MLST8 MLXIPL MMP15 MPC1 MRM3 MRPL41 MS4A5 MTG1 MTMR8 MTUS2 MUC6 MYBPC2 MYL12A NAALADL1 NBR2 NDOR1 NDUFB7 NET1 NEU2 NIPBL NKIRAS2
NME1 NOS2 NUDT3 NUP155 OBP2A OPRPN OR3A2 OSBP OSM PANK4 PAXIP1 PCDHGA9 PDE1C PDE7B PDPK1 PEX6 PGAM1 PHYHIP PIK3R2 PIWIL2 PLEKHH3 PLIN1 PMFBP1 PPARG PPM1A
PPP4R2 PRB3 PRKCG PSG7 PTCD3 PTEN PTP4A1 PTPRG PTPRN2 PTPRT RAB17 RAC1 RANGAP1 RAPGEF1 RASAL2 RAX RBFOX1 RBMS2 RBP4 RGS14 RHBG RIMS2 RNASEL RPGRIP1 RPL18
RPL23AP53 RPL34 RTF1 S1PR2 SEL1L SEMA4G SERPINB3 SERPINB4 SERPINF2 SH2B3 SH3BP4 SIGLEC8 SIX5 SLC1A2 SLC1A5 SLC25A10 SLC26A6 SLC2A9 SLC49A3 SLC4A5 SLC6A1 SLC6A9 SLC7A2 SLC7A4 SMAD5
SMIM14 SNW1 SNX27 SOAT2 SOD2 SSX5 STAM2 STARD7 STAT5A STATH STRN STXBP6 SUPT6H TEX13A TEX28 TF TFIP11 TLR3 TM4SF5 TMED10 TMEM74B TRADD TRAF3IP2 TRAPPC4 TRIL
TRIM26 TRMU TRPC2 TRPV5 TSHZ2 TUBA1B TXN2 TXNL4B UBA6 UFSP2 USE1 USP9X VPS53 WRN XPO4 XYLB ZBTB40 ZFAND3 ZFC3H1 ZFTA ZMIZ2 ZNF391 ZNF480 ZNF576 ZNF787

Down-regulated or lower (300):
ABCD2, ACTR1B, ACVR1B, ADAM17, ADAM2, ADAM20, ADAMTS6, ADAMTS8, ADAMTSL3, ADCYAP1R1, AGBL3, AKIRIN2-AS1, ALG13, ANKRD36BP2, AP4E1, AP4S1, APPBP2, ARHGAP1, ARHGAP6, ARHGEF26, ASCL3, ATG16L1, ATP5MC2, ATP6V0D1, ATP8B2,
BLVRA, C11orf58, C1orf35, CACFD1, CAMKMT, CAND2, CAPZB, CASKIN2, CATR1, CBLN1, CCDC144A, CD247, CD52, CDH16, CDK13, CELA2A, CELSR3, CENPI, CEP135, CETN1, CHRNE, CHST10, CINP, CLDN16, CLUL1,
CMA1, CMTR1, CNKSR2, COX6A2, CRACDL, CRELD1, CT55, CYLC2, DAPP1, DCAF8, DDAH2, DDX43, DGCR11, DGCR6L, DKFZP434C153, DMC1, DNM1, DRAP1, DVL3, DYRK1A, EFS, ELP6, EMID1, EPB41L1, EPPIN,
EPS15, ERC2-IT1, EXD3, FAM106A, FAM149B1, FANCI, FBXL2, FBXO4, FDPS, FGF3, FHL5, FOLH1, FOXM1, FOXO1, FSCN3, FXN, GAB1, GAPDH, GDAP1L1, GFM1, GGTLC2, GHSR, GINS3, GK2, GNAO1,
GNL3LP1, GNPDA1, GPR176, GREB1, GSTT4, GUK1, HDGF, HERC3, HMG20B, HMGB1, HMGCR, HOXB6, HS3ST3B1, ICE2, IDH3G, IFNB1, IGHG1, IHH, IL36RN, INVS, IPO9, ITFG2, KCNAB3, KCNJ14, KCNN1,
KDM4D, KIAA0894, KIF1C, KIF5C, KIR2DL1, KIR2DS1, KLF15, KRR1, KRT3, KRT9, LARGE1, LINC00328, LINC00474, LOC100127886, LOC100506469, LOC399491, LOC441601, LOC647070, LRCH3, LRRN2, LSS, LTA, LZTS3, MATN1, MC5R,
MCF2L2, MED31, MOSPD3, MROH9, MRPS15, MST1, MTCL2, MXRA5, MYH13, MYO9A, N4BP1, NAA38, NCR1, NDUFAF5, NIN, NKTR, NOL10, NPC1L1, NPTX1, NPY2R, NR2C1, NR4A1, NRIP2, NSD1, NSUN7,
NUP88, NXT1, OLAH, OMD, OPRL1, OR10H3, OR1D2, OR1F2P, OR2H1, OR7E19P, P2RY10, PCDHB13, PCNP, PGAM2, PHACTR4, PIM2, PLA2G2E, PLCG2, PLP2, PLSCR3, POLDIP3, POLG, POLR1HASP, POLR3F, POU3F1,
POU4F2, POU4F3, POU5F1B, PPEF2, PPT2, PREB, PRKACG, PRKN, PRMT2, PRO2012, PSD4, PSG11, PSMB10, PTTG3P, R3HDM1, RAD51D, RALGAPA1, RANBP1, RBM15B, RDH8, RECQL5, REEP2, RFTN1, RNF185, RNF2,
ROCK2, RPL3, RPL32, RPS2P45, RPS3A, RUSF1, SAYSD1, SCLY, SCN11A, SETD2, SETMAR, SF3A3, SF3B4, SH2D3C, SLC12A8, SLC25A30, SLC2A11, SLC2A6, SLC33A1, SLC5A4, SLC5A5, SLC8A1, SLC9A7, SNRNP35, SNX29P2,
SP4, SPG21, SPTLC3, STAMBPL1, SYCE1L, SYDE1, SYT17, TADA3, TAPBP, TAS2R16, TBC1D15, TCF25, TCF7L1, TCL6, TEDAR, THTPA, THY1, TIGD6, TM2D1, TMEM143, TMEM222, TMEM238L, TMPRSS2, TOP1, TOR3A,
TPI1, TRAFD1, TRAPPC9, TRGV5, TROAP, TRPM3, TSHR, UBE2I, UBE3B, USP21, USP25, USP49, USP5, VBP1, VHL, VPS13A, VPS4A, WDR11, WIPI2, ZMAT4, ZMYM4, ZNF24, ZNF41, ZNF528, ZNF778
